# CACNA1D knockdown 96h HCC515

Organism: Homo sapiens
Source: Enrichr library L1000 Kinase and GPCR Perturbations
Set type: genes differentially expressed after knockdown, knockout, mutation or overexpression of the named gene
Resource: https://clue.io/

Up-regulated or higher (300):
ABCB11, ACHE, ACOXL, ACSL6, ADGRV1, ADRA1A, ADRA1D, AFDN, AGBL3, ALS2CL, ALX4, AMELX, ANKRD36BP2, AP4E1, APBA3, AQR, ATP1B4, ATP2A1, ATRNL1, ATXN3L, BAHD1, BLMH, BMP15, BPESC1, BTBD7,
BZW2, C14ORF56, CACNA1B, CACNA1S, CARTPT, CCDC121, CCDC40, CCDC70, CCR7, CDKL5, CFAP68, CFDP1, CIRSR, CKS2, CLCA3P, CLDN6, CNOT4, COL3A1, COLEC10, CPLX2, CRYBA2, CRYBB2P1, CSTA, CYSLTR1, DBP,
DDI2, DEFB126, DELEC1, DIAPH3, DIPK2B, DMC1, DNASE2B, DRC3, DROSHA, DYSF, EGLN3, ENTPD2, EPO, ERCC1, ETAA1, EXOSC1, FAM13C, FAM224A, FBXO4, FCGR1A, FECH, FKBP14, FLJ21369, FOXE1, FRAS1,
FUT5, GCM2, GJA9, GJB5, GLP1R, GLRA3, GNAT3, GNGT1, GPR88, GSK3A, GUCY2F, H2AC15, H3C11, H4C11, HCRT, HES2, HEXA-AS1, HLA-DQB2, HNRNPA3P1, HRH4, HSP90B1, HTR4, ID2B, IFNA2, IFNA4,
IFNA5, IFNA8, IFT140, IGHG1, IKZF2, IL10RB, IL12RB1, IL17RC, IL2, INVS, ITFG1, ITGB1, KCNQ4, KCNV2, KIAA0087, KLF8, KNL1, KRI1, KRT33A, KRTAP9-9, LAMB4, LARGE1, LHX3, LINC00837, LOC100130354,
LOC100130741, LOC100131298, LOC100505960, LOC1720, LOC646934, LPAL2, LPAR3, MAGEB3, MAGEC2, MANBA, MCF2L2, MCHR1, MED14, MEGF8, MGC13053, MGC4859, MIR622, MLNR, MLXIP, MMP25, MORC1, MROH9, MS4A2, MSC, MSH4,
MTRF1L, MTUS2, MUSK, MYCN, MYEF2, MYH3, MYOZ2, NAG18, NAGA, NHLH2, NPHP1, NPY6RP, NR2E1, NXPH4, OPRM1, OPTN, OR2F2, OR2J2, OR2W1, OR3A1, OR3A2, OR7E87P, PAGE4, PAK1, PAQR5,
PBOV1, PCDH11X, PCDH11Y, PCDHA2, PCDHA5, PCDHB17P, PCDHGA11, PCDHGB6, PDCD11, PDE3B, PDE4DIP, PDK3, PDPR, PF4V1, PHTF1, PLEK2, PLEKHH3, PNLIPRP2, POFUT2, POLR3G, POU1F1, POU3F1, POU3F4, PPARA, PPIEL,
PPIP5K2, PPM1H, PRDM10, PRDM11, PRO2012, PROX1, PRR14, PSMA2, PTCH2, PTPRB, PTTG2, PURG, RAB9BP1, RANGAP1, RARS2, RASGRP2, RASGRP3, RBM12B-AS1, RBM26, RBMXL2, RBP3, REC8, RFC1, RGR, RNF17,
RPS5, RRP12, S1PR5, SCN3B, SCRN3, SEC14L4, SEMA6C, SLC16A1, SLC18A3, SLC30A4, SLC4A10, SLC6A11, SLTM, SMG7-AS1, SMIM2, SMYD2, SNN, SOX14, SP3P, SPAST, SPRYD7, SREBF2, SSPN, SSTR2, ST6GALNAC2,
STEAP1, SYCE1L, TACR1, TALDO1, TAPT1, TAS2R3, TAS2R7, TBR1, TCOF1, TECTA, TFDP3, THAP9, THTPA, TLL1, TRAPPC11, TRIM15, TRPC5, TRPM1, TSPAN2, TUB, TUBA8, TUBB7P, TULP1, UBA6, USP49,
UTF1, UTP6, VHL, VIP, VPS26C, VPS54, WWC1, YBX3, ZCCHC4, ZFTRAF1, ZFX, ZNF157, ZNF211, ZNF234, ZNF276, ZNF355P, ZNF362, ZNF41, ZNF480, ZNF674, ZNF695, ZNF780B, ZNF80, ZNF81, ZXDB

Down-regulated or lower (300):
H3C3, CHRNE, MATCAP2, CDC50B, PSMD9, RAP2B, ZFP30, NEUROG1, ME2, SETD1A, SAYSD1, PRR11, PRLH, PICALM, OXCT2, AP2B1, H2AP, FUZ, SCN1B, RMND5B, TMEM208, NKAIN1, GMEB2, NUP85, ANKFY1,
ATP6V0A1, GRB7, CDKN2C, PMS2P3, MFSD11, ABCB7, C1QTNF1, SCAF11, U2AF2, CCDC25, GAPVD1, TARDBP, SCN5A, UMOD, FRMD4A, DHX58, CLTB, PYGM, FBXW12, NPPA, TSSK1B, ARPC4, MUC2, SMARCA5, KCNJ1,
CTSD, UGGT1, MERTK, IZUMO4, SMPD1, TIE1, OR6A2, GHR, ANKRD12, SLC9A3, TADA3, MRPS10, ZNF160, HPCA, TBCD, FUCA1, GLRX2, RHEB, KIAA0040, MAPKAPK3, PPIL6, ITGA2, DKKL1, GPR6, NOL9,
HMGA1, METTL16, KANSL3, DTYMK, TNFAIP1, ZCWPW1, PRRG2, PARP12, TMEM248, CMKLR1, USP18, TNPO1, KRTAP5-9, GSR, ZIC4, RNF6, IGF2R, MNAT1, TINAGL1, RFX5, NISCH, ZNF609, DMWD, CRTAC1, H2BC15,
GPX5, KLHL22, FBXO5, CRK, KCNA3, KLF12, RNF8, FAM131A, CCNP, SLC6A6, CASR, SZRD1, YBX2, SAMHD1, NPPB, GFRA1, KIF5A, TRAF6, GML, HAUS2, CHIA, MC5R, NRGN, NUP160, PRY,
VAMP2, GNPTAB, C1orf21, SLC20A2, NUP88, NRSN2, PEF1, HSPE1, ATXN8OS, MICU2, TRNAU1AP, MS4A4A, LOC441601, OR2S2, ZBTB48, RHOT2, DIP2A, LINC00597, RAD9A, E2F5, GNL2, DENND6B, BLOC1S1, CCDC92, EXOSC7,
COX7A2L, KCNJ9, EMC6, DAPK2, ACOX2, PIGP, CASP7, ILRUN, SPIN1, MBNL2, KRT9, USP8, SLC66A3, ECEL1, ALX3, FOXN1, DOCK10, CYCS, LOC339290, GTF2H2B, TM9SF1, CYP1A1, ZNF778, ZNF274, STEAP1B,
MFN2, NAA60, TRIM44, TSSC4, SLC7A7, CARHSP1, DESI2, CCKAR, GRK6, ZNF263, FRG1, PTPRJ, RAB27A, FZD8, UBQLN4, ROM1, PCDHGB5, ZSCAN5A, ARHGEF3, TNFRSF13B, ADD2, DVL2, CA5B, FZD9, ZNF408,
ARSB, FNDC8, RGS10, PDE7B, RCC1, SCAMP1, NPHS1, ELOA, ADGRL1, BRAP, DCPH1, PDK1, HNRNPL, STK25, GABARAPL3, DVL1, TXNDC15, RELA, YES1, NCKAP1L, CLOCK, CLK4, DERL1, LOC79015, SYNGR4,
POLR2J, CYTH2, MBIP, ECE1, HSD17B3, PAK5, MICB, MYBPC3, FSTL4, CALML3, MAP4K3, ARIH2, CHGA, DNAH9, TTLL7, IRF2, LYN, MAP6D1, CASKIN2, MAK16, CSRNP2, NKX2-2, MLLT11, ATOSB, USP11,
LOC283683, COQ10B, ALG12, TES, CRP, FAF1, PLD1, ERI3, FAM76A, MS4A5, METTL4, ECE2, EIF2B5, H3C6, RSPH14, DAP3, ZNF451, ARTN, HBEGF, APBA2, TTI2, C9, TUBG1, COMT, DDX52,
PDSS2, MAGT1, UBE2L3, TTF1, SIGLEC7, FOXP3, CXCR1, CEP72, PTPN13, SLC39A1, NDUFS1, PSMC3IP, N4BP1, CDKN2A, GPRIN2, CRX, AQP5, PITPNB, GPR17, CLDN5, TUBGCP3, FAM106A, DSTNP2, ABCC5, STT3A
